# CHD2

Organism: Homo sapiens
Source: Harmonizome dataset LINCS L1000 CMAP CRISPR Knockout Consensus Signatures
Set type: gene perturbation
Association: gene-gene associations by differential expression of gene A following perturbation of gene B
Measurement: gene expression by L1000 assay

chromodomain helicase DNA binding protein 2. The CHD family of proteins is characterized by the presence of chromo (chromatin organization modifier) domains and SNF2-related helicase/ATPase domains. CHD genes alter gene expression possibly by modification of chromatin structure thus altering access of the transcriptional apparatus to its chromosomal DNA template. Alternatively spliced transcript variants encoding distinct isoforms have been found for this gene. [provided by RefSeq, Jul 2008] (NCBI Entrez Gene Database, 1106)

Increased expression (250):
DNAJA3, SFRP1, KRT14, TACSTD2, GNG11, TNFSF10, GPX3, NIBAN1, NID1, RGS5, BEX1, DEFB1, TFPI2, PROM1, GABRP, LSM5, HSPA1A, CD40, FABP4, HLA-DQA1, HSPB8, PRKAR2B, PLAAT3, PLK2, GAL,
KRT15, OAT, KANK1, ANXA1, CHRDL1, NCOA3, EIF5A, LPAR6, DDX21, PFKL, ADIPOQ, ACSL1, TFPI, ADH1B, EPB41L3, ARHGAP29, CPM, SLCO3A1, DDX3X, ARG2, CXADR, CASP10, PLIN1, A2M, PLIN2,
FHL1, CXCL14, TSPYL5, PKD1P1, PPL, ABCA8, RND3, GPNMB, MCM2, TFAP2C, IL6ST, G0S2, CRYBG1, CD36, F3, GNAS, CFD, KCNJ2, FLT1, DUSP5, MEIS2, ITIH5, SYNM, CRISP3, F13A1,
ARMCX1, RBMS1, AKR1B10, AZGP1, C2CD2, ARNT2, UBA6, MMP7, IFI16, CALML3, IFNGR1, PERP, LY6D, CLEC2B, TCTA, CAV1, COBLL1, SERPINB2, TBX3, CSRP2, HHEX, PPP1R1A, XIC, MAN2A1, RBPMS,
COL15A1, TUBB6, GYG2, LMO2, NEAT1, CHAC1, LYPD3, ADM, NPIPA1, ALDH1A1, APOD, LUM, CITED2, KLF2, THSD7A, TP63, APOB, SPTBN1, MCAM, VAMP1, IL1RN, KRT5, ARHGAP32, DHDDS, MX1,
GIMAP6, CXCL11, CRABP1, GUCY1A1, GIMAP4, FRMD4A, KCNJ16, PPP1R15A, ADGRL4, VLDLR, CEP15, ACP3, ADGRL2, EOGT, ANGPTL2, YBX3, ARHGEF12, DUSP1, DEPP1, TLR4, CHI3L2, CIDEC, CDV3, ABCG2, TSPO,
MGLL, GSN, COL6A2, LEP, CLCA4, BCL2L2, LITAF, RAPGEF2, SNX13, CEBPB, IFI44L, MDM2, SOX11, KDM5A, STAT3, MME, SLC35E3, EIF2AK3, NOTCH1, CXCL10, FGG, MMD, PTP4A3, JCHAIN, L1CAM,
ISL1, ACKR4, ATP6V1C1, LHFPL6, YWHAH, FAM13B, STC2, EDN3, SLC7A7, AOC3, ADGRG6, TPD52, RUNX1T1, SEC62, SPOCK1, CNN3, FGA, EFHD1, IGF2BP3, HNMT, CRHBP, FKBP4, CD200, AMOTL2, ATP6V1G1,
DRAM1, ITGB3, RSAD2, DYNLL1, CX3CR1, MAN1A1, FGL2, RIPK2, FLI1, RTN1, CADM1, RBM26, CA2, PIEZO2, CHORDC1, FBXW7, GRK5, JAG1, POLR2D, PCDH9, RSRC2, STOM, FADS3, CRYAB, KRT13,
EMCN, EIF5B, KCNAB1, SMPDL3A, PLPPR4, DNAJA1, SQLE, DKK1, ADAMTS5, PILRB, CLEC3B, ATF3, KRT23, C1orf54, SASH1, MICB, TMED5, DPP8, ERBB3, RHOB, TRIM44, CX3CL1, PTGER4, PCSK5, ABCC5

Decreased expression (249):
MAMLD1, AGR2, TFF3, WDR7, EPHB2, COMP, CD320, NFATC3, MAP7, GMDS, GAS1, DNAJC12, SELENOP, ECI2, CHKB, GPM6A, IGFBP2, RPS4Y1, INHBA, SERPINE2, TMEM14A, TNNT1, ALCAM, TFF1, TCN1,
PTOV1, MAP2K6, SLC27A2, SPON1, SERPINB6, SSBP2, CYFIP2, RNASEH2A, BIRC5, HMGB3, DCXR, WT1, AKR7A2, SLC44A4, IFITM2, FGGY, ELN, LAGE3, RPA3, GRIA2, MSRB2, PLAT, HMGCS2, MUC5B, TPM4,
RAMP1, MARCKSL1, KCNE4, CD9, CDH11, ST6GALNAC2, CST3, TSPAN1, PKM, TMEM187, PAN2, ACTA2, JADE2, ANXA6, BPHL, PON2, CXCL3, LOXL1, ALDOA, ZNF652, LMCD1, DACH1, LPXN, ARID4A, MLF1,
CEMIP, PSMD10, SCNN1A, CASP2, LAMB2, PPP2R5C, GCHFR, UQCRC1, LTBP1, SATB2, BGN, HS3ST1, ENO1, GZMB, METRN, STXBP2, PNKP, FST, EIF4EBP1, TREM1, EIF4A3, THYN1, LSM2, IFI35, CUEDC2,
FKBP10, CRYL1, LRBA, CDC25B, SLC37A4, CDK2AP2, NEDD9, TXNL1, HSD17B8, STYXL1, AKR1C3, GSTO1, ELP4, NAT1, ABCC3, ZNF185, GFAP, NDUFA7, PPP1CA, SIVA1, EXOSC4, ADO, RFC2, RPS5, POMZP3,
MMP12, FIBP, ARPC4, IMPDH2, HEPH, CCNF, TDP1, CDH2, CYTL1, POLG2, P3H4, TSPAN8, AHI1, PCYOX1L, PLEKHB1, PXMP2, GSTA4, ARHGEF10, HSD11B2, MUC16, PAAF1, FTO, PRPS1, PEX2, PAFAH1B3,
BPIFA1, ID4, LASP1, NR2F2, LTBP2, PPP3CA, RNFT2, ITGB4, PIN1, NSL1, SNRPB, POLR2I, B3GNT1, TNFSF13, GINS2, ADAM28, GPI, LEFTY1, SKAP1, KRT20, DCTPP1, CBR3, IFITM1, NDUFA3, HMGN4,
SIRT3, STEAP1, LRRN3, MGMT, FUT8, TACC3, NTHL1, NEBL, TCIM, ELAVL1, SLC25A11, SIRT5, ERCC2, SDHAF1, ABAT, CCN2, NDP, SEL1L3, GALNT10, SLC1A1, AEBP1, PRKCA, GAA, TIMM9, CEACAM5,
BATF3, TWF2, ATXN1, CARHSP1, FERMT1, EPHB4, SPAG4, HTRA1, SOCS5, COL16A1, PCSK1N, LSM4, BNIP3, ISOC2, TRAF4, CDC42EP4, CLU, ESD, C1QTNF3, MAGED1, TPGS2, CRIP1, KIF1B, DLGAP5, GSTA1,
ADH5, MRPL58, DIRAS3, CYBRD1, RAP1GDS1, TXNL4A, ALDH3B1, PLSCR4, SLC15A2, ATP8A1, S100P, TBCB, JPT1, GNA15, TCEAL1, PTMS, MYO5C, ST3GAL4, EMX2, FOLR1, RLIG1, SSR3, FARS2, IL10RB

Link: https://ncbi.nlm.nih.gov/gene/1106
